Gene list: Quinestrol_NCI-H2122
Species: Homo sapiens
Database: Harmonizome dataset Tahoe Therapeutics Tahoe 100M Perturbation Atlas
Description: Quinestrol perturbation in NCI-H2122 cell line (Tahoe Therapeutics)
Set type: drug perturbation
Association: gene-drug perturbation associations by differential expression of gene following drug perturbation
Measurement: gene expression by RNA-seq

Increased expression (100):
PDE4D, HSP90B1, MYO1E, ATP2C2, PTPN12, ERRFI1, HSPA5, CTNNA1, LMO7, HIVEP2, EFNA5, ITGA2, SAMD4A, EGFR, LIMCH1, IQGAP1, ZFAND3, PDE10A, NAMPT, PITPNC1, EPAS1, RBM39, ANXA1, ATXN1, AKAP13,
AP3B1, ZSWIM6, FNDC3A, CYP1B1, RABGEF1, RNF19A, PDIA4, GPRC5A, ARHGAP26, CLTC, TXNIP, ARHGAP5, BACE2, MAGI2, ARB2A, CEP95, CDCP1, VCL, ASPH, PAG1, NKTR, IRS2, COLEC11, DSCAM, SH3KBP1,
PCCA, CATSPERB, ATP11A, BAZ1A, SERPINB1, HUWE1, CXCL8, HERC4, MAN2A1, PDLIM5, HPCAL1, FBXO11, MAP3K13, CEP350, SLC6A14, PDE3A, MCL1, HIF1A, PPP1R15A, DYNC1H1, MORF4L1, HIPK2, ESYT2, SMAD3, RUNX1,
IGF2R, PTBP2, FZR1, DOCK5, LPP, TFG, YME1L1, CPEB4, ELOF1, PFKFB4, PGK1, THSD4, TNFRSF10B, HDAC4, HSPH1, FRY, ZNF292, MKLN1, HNRNPA2B1, PLK2, EIF4A2, RAB7A, PAFAH1B1, MYH9, GFPT1

Decreased expression (100):
TXNRD1, TMSB10, KRT17, POTEF, IGFBP3, RPS25, STAT6, LSAMP, DLG1, RPL31, CD55, IGF2BP2, LAMB3, RPL35A, ENO1, RPL12, TPM4, EGR1, RPS16, BRWD1, ADNP, PLAU, RIGI, RPL37A, SMG1,
PTMA, PARD3, RNF145, BMPR2, AKAP12, ZBTB20, ARHGEF12, PPDPF, B2M, NDRG1, RPL15, UBC, JMJD1C, RPS24, DOCK4, MUC16, RPS20, SPAG9, RPL26, ZCCHC7, GPC6, SH3D19, MYCBP2, MORF4L2, MAP4K4,
S100A6, NBAS, GPHN, RHOA, RPLP1, HSP90AA1, USP3, GSK3B, RPS12, RPLP2, CHD1, QKI, USP34, ZEB1, RRBP1, PHLPP1, GBE1, GARS1, RPLP0, GATAD2B, SRP54, INHBA, RAB10, LDHA, GNAQ,
LCORL, DST, NR4A2, RPS6, SLC38A1, TRIO, RPL37, RPL28, COG5, UBE2K, ARHGAP21, HS2ST1, RPS27A, SERPINE1, RPS27, TBC1D15, MAP3K20, SERPINE2, RPS17, MED13, RBMS3, COG6, RPS5, RPL35, NALF1
